Organism: Homo sapiens
Source: Enrichr library LINCS L1000 Chem Pert
Set type: genes differentially expressed after treatment with a drug or compound
Resource: https://clue.io/

Up-regulated or higher (54):
CGREF1 CLDN18 C6orf120 AGPAT5 KNOP1 CRY2 FGFR3 EXOC1 APOBEC3A AQP5 EHD1 ITGB4 CD55 ASS1 CYP1A2 ZNF839 ZZEF1 CDK19 TNFRSF25 NR3C2 CDK10 AVIL SMARCA4 RSU1 ABCF3
CAPRIN2 ZP2 PTPRF RRP12 CCDC92 AHCYL2 HMGCS1 CHST3 DOCK2 CD6 NR3C1 BEX4 CHERP ZPBP DNPH1 TIPARP AKR1C1 NUDT7 MBNL1 ABCD1 ADO RRN3 POLR1HASP ANAPC5 COLEC11
CPNE6 GAR1 CDY1 CIB2

Down-regulated or lower (151):
AASS ABCA5 ABCA6 ACAA1 ADAM11 ADAM23 AICDA AIPL1 AKR1B1 ALX3 AMDHD2 ANGPTL2 AP3S2 APBA1 AQP1 ARHGAP25 ARHGAP28 ARID5B ARL4D ARPC2 ASPN ATP2B3 AUP1 BAZ2A BCR
BICD2 BLZF1 BRD3OS C11orf71 CAD CARMIL1 CASP10 CCDC30 CCHCR1 CCKAR CCR2 CCR9 CD63 CD84 CDH3 CEP76 CLINT1 CLIP1 CMAS COL10A1 COPS7A COPS7B COPS8 CRBN CREB1
CTF1 CTRL CTSB CUL9 CXCR5 CYLD DAP DAXX DDX4 DENND1C DICER1 DNAI2 DNMBP DPYSL3 DTNA EDNRB EED EGFR ELAC1 EML3 ETS1 FAM149B1 FAM162A FAM234B FBXL12
FDFT1 FGFR1 FLJ42627 FN1 FN3KRP FOXC2 FOXG1 FSD1 FTCD GAPDH GAPVD1 GNAZ GOLGA2 HAVCR1 HBB HEMK1 HOMER2 IGSF9B IL16 INF2 ITPR1 JADE2 JMJD6 JPT2 KBTBD2
KCNK5 KIF14 KIF5C KLF9 KLHL21 KLHL35 LIPA LSM14A LYRM1 MAP2K5 MAPKAPK2 MARS1 MYO10 NNT NPR1 NPR2 NPRL3 NR0B1 NR0B2 NUDT21 NUS1P3 OXA1L P4HTM POU4F2 PPP1CA
PPP1R14B PPP6R1 PRAF2 PTK2B RAC2 RECK SFN SGCB SH3BP5 SLC25A14 SLC25A46 SMNDC1 SNHG20 SORBS3 STAT3 STAT5B TASOR2 TGM4 TWF2 USP6NL WASHC5 ZKSCAN5 ZNF586 ZNF821 ZNF83
ZWINT

Gene set: CPC011 HA1E 6H-doxorubicin hydrochloride-10.0
